Set: BRD-K65506286
Species: Homo sapiens
Database: Harmonizome dataset LINCS L1000 CMAP Chemical Perturbation Consensus Signatures
Set type: small molecule perturbation
Association: gene-small molecule associations by differential expression of gene following small molecule perturbation
Measurement: gene expression by L1000 assay

Increased expression (239):
IKBKB, HLA-DRB6, INTS9, ZNF816, MET, PPP2R3A, GRM6, BMI1, FAT1, BRD7, FCHSD2, MAN2B1, SEC24B, SH2D4A, GRIA2, SIPA1L1, IL20RA, DUSP4, SLC16A6, CFI, NFASC, MMP27, MED4, USP12P1, ZNF274,
PHF8, AGTR1, CUL4A, CYP1A2, IKZF2, SLC5A4, ITIH3, FN3KRP, KCND3, TAS2R14, FMOD, ZNF562, MED23, FARP1, MSL2, ZSCAN32, CEP170, SCD5, INPP1, CYLC1, NME1, RAI14, PSMD12, ZNF528, WEE1,
NEDD4L, SLCO1B3, MXRA5, PYHIN1, MAP3K9, C2CD3, PLAT, OR7E24, CAPZA1, NT5E, DDX52, ATXN8OS, RAB27A, PPP1R3C, CCDC30, TOM1L1, GSTM4, MEAF6, OR1E1, PHLDA1, ADAM28, GK3, RELN, RPL13P5, MAP3K5,
ADAMTS6, MOXD1, FRK, SUPT7L, IFNA10, TMEM51, CA1, CNTN5, GOLIM4, CLEC4E, TOPBP1, RBM5, TNS1, PDE4A, TAS2R13, CNOT6, ZNF180, KCTD9, TSN, PSD3, SNAI2, ITIH4, NAE1, HGD, ANXA2,
ARHGEF12, GSS, DNMT1, FAM204A, UBE2A, HNRNPH1, LINC00588, GABRA4, PROS1, DHX8, SHMT2, AZF1, AIPL1, CELSR1, IRS1, MATCAP2, SLC39A6, DKC1, FZD10, GNAL, MBD1, EBNA1BP2, NCOA6, FYCO1, TRIM13,
MPZL1, PDZK1, FGF20, HOXB6, CYP4A11, ZC3H11A, APTX, SPTLC3, RGS20, EREG, MED17, DCHS2, IFNA7, DNAJC16, ACAP2, FCER1A, REN, TFCP2, DCPH1, PLA1A, LGR5, ALOX5, SLCO2B1, LUC7L2, ZNF195,
MMP7, CCL7, KANSL2, UBQLN2, ELMO3, PAPPA2, IPO7, MCTP2, TAF1D, GLRB, IL17RB, PSMC6, SNX19, TAS2R4, PRPSAP1, TFPI2, MFSD6, NAV2, NUP43, WFDC2, AVL9, ZBTB6, ACVR2B-AS1, ITGA2, TFF3,
TERF2, BAZ1A, NRIP3, PROZ, DLG1, ARHGEF5, CFB, MITF, TNFRSF10B, CUL5, LRP5L, RRM1, GGA2, ANO1, MAP4K3, BZW1, LHFPL6, LMF1, GPX2, PPEF2, YTHDF2, ITGAM, ZNF492, TVP23B, METAP1,
GPHN, CDCP1, RRAGB, SLC9A8, M6PR, MEFV, CYP2E1, ETV5, RPA1, ECT2, PCMT1, E2F3, MAGEF1, SETX, IL13RA2, RUNX1, ZNF702P, HERC3, IL1R1, MSTN, ITPR1, RALGPS2, MARCHF1, CYP2B6, MEAK7,
GARNL3, UGT8, MSN, CTAGE1, HBB, SCAF8, LYN, CSN1S1, BICC1, TCIM, ARF6, HS3ST1, PRKAR1A, SNX13

Decreased expression (402):
CHPF CHST7 PTCRA BPHL PDHX GRAP SNN FFAR3 CSDC2 DRG2 LIPE SLC9A3 KPTN NPTXR FADS3 ERF RPS9 RAB35 GRIK5 BZW2 NMRK2 FNDC4 PTPRS CDKN1C DNASE2
TAOK2 ITPK1 ISOC2 RAB40C SCARB1 REM1 DBP POLR2F MYH7B AAMP UBE2M EPN1 COL4A2 PLPPR2 GCAT PSKH1 PYY2 MXD4 CRYAA LMO1 CYP46A1 VEGFB TEF TULP1 PCDHB11
RCC1 JUNB PCBP3 BOK ABCD1 RPL9 AASS CA5BP1 MMP17 MVD P2RX2 NKX2-8 SREBF1 MARK2 NPAS1 GPR135 ABHD8 RPL39 SOX21 KLK14 POU5F1B PRKCG SAMD4B MRPS18A MECR
PLD3 ASIP PRDM14 FOXL1 GNMT FZR1 SOX2 LMF2 RFX2 SYT5 SSBP3 SH3BP1 BRSK2 CNPY3 ZBTB7B IL21R TONSL KIAA0513 CLPTM1 NR1H2 ATP13A2 SCNN1D RFX1 FOXRED2 IDUA
ROBO4 TMEM259 KCNAB3 ZNF556 RAB4B DBNDD1 DGKQ CPTP PKMYT1 PML ZFPL1 MAPK3 STMN3 OPLAH DOLPP1 HR BSG ADAM15 ADGRE1 SHH FOXH1 SLC35C1 POU5F1P3 PRMT2IP CRYBB1
DAPK3 SH3BP2 CYB561 HS6ST1 APBB1 GJD2 CAPN5 SNTG2 EMILIN1 PCDH1 NAALAD2 UBE2S SRY HIRIP3 ST6GALNAC4 OPRL1 EGLN2 RGS6 GPR173 APOBEC3B SDHAF1 SPTBN4 NAP1L3 CLDN6 PDGFB
MGAT1 APLP1 RPS15 CDC42EP2 RARA PITX3 UROS CCL25 TBC1D17 MAST2 SLC9A1 DDX51 AIRE ST8SIA2 DTX3 FBXL18 PCDHA6 BMP10 DOK3 HOXA4 TRHDE GRAP2 OSTF1 MRPL2 ACTMAP
TLL2 KLHDC3 RPS13 CRYGC RPL30 CNOT3 SSUH2 RASGRP2 ARFRP1 SLC4A3 ADAMTS13 NCAPH2 FAM110D SH3TC1 LIMK2 EPHA1 ISG15 GUK1 FZD9 CLCN1 PRLH SARDH CDR2L ADISSP KCNC2
SNAPC2 ATG13 SLC8B1 IL17RC VNN2 GNB2 EPB41L4B SIGLEC5 PCDHB6 TRMT61A TXN2 SLC25A1 TIMM44 STK11 SYMPK POU6F2 INPP5A LSR NT5DC2 EPAS1 LRRC3 RNF122 PPP1R14B LZTR1 PACS1
CBX2 FST TMEM160 TRPM4 SIRT2 POLD1 BBC3 SAP30L SLC18A3 DEDD MYBPC3 TOM1L2 DNAJC4 PPCDC RAB33B PITPNM1 CHKA PPP2R1A LIM2 SGSM3 NFKBIL1 EDC3 CALB2 MYL9 GET3
KLF3 NPPA PECR ZNF668 ANGPT1 WDR1 LILRA3 MOSPD3 AGPAT3 SH3GLB2 PLEKHH3 FSD1 ADAMTS7 NCLN EDN1 PNMA3 EDA RPS4X TTLL12 ANKRD2 TRMT2A PAPSS2 IBA57 N4BP3 BST2
ADGRE5 KDM4A ACTA1 GNS CCDC134 DHCR7 NRL NVL BCL2L11 GET1 RPS14P3 LYPD3 IRF2BP1 POU3F1 ACOT8 HUS1 SLC39A1 NDOR1 RENBP WHRN SNAI1 SLC15A3 ABCB8 NTN1 KCNS1
CYTH4 COG7 TMEM184B KCTD5 OCRL CCDC9 ACTN2 NTAN1 IPCEF1 DNAJB5 MAN1B1 RPS14 SH3GL3 CD1E RBFOX1 PPP2R5D ERI3 PHKG1 PROC YKT6 RPS29 EHD4 SAMHD1 DNM2 RAB11B
HAPLN2 TCF15 DYSF GPATCH3 IFITM3 NXPH4 ONECUT1 ZBTB7C FZD8 ARHGAP4 DRD4 AQP7 PRKAR2B ANGPT4 ZNF669 SYNGR3 MAPK11 RPS6KB2 CD1B KCNG2 S1PR2 LBX1 GSDMD NHLH1 RPS27
C22orf31 METRN CARHSP1 HOOK2 PCDHB13 TRAF4 CFAP410 MZF1 AURKAIP1 INTS3 FEZ1 AMBRA1 ARRB2 R3HDM4 ADGRB2 UBTD1 NEUROD6 RRAS GPR176 BMP8A CAMK4 PPP1R37 DHX34 MTMR14 TIMM22
GAMT GAP43 PRMT7 NCDN MT1HL1 DGAT1 HOXA6 BCL11B SACK1E ZFTRAF1 FURIN KRT83 CASZ1 CAPN10 TMEM132A CRTC1 EVX1 BTNL3 LILRA2 NDST1 ANXA6 CD300A EGR1 NAPA IBSP
VAV2 CTAG2
